Organism: Homo sapiens
Source: Enrichr library LINCS L1000 Chem Pert
Set type: genes differentially expressed after treatment with a drug or compound
Resource: https://clue.io/

Up-regulated or higher (37):
- APBA1 (amyloid beta precursor protein binding family A member 1)
- ARID5B (AT-rich interaction domain 5B)
- ARIH1 (ariadne RBR E3 ubiquitin protein ligase 1)
- ASPN (asporin)
- ATP5MJ (ATP synthase membrane subunit j)
- ATP6V1C1 (ATPase H+ transporting V1 subunit C1)
- ATXN2L (ataxin 2 like)
- BAHCC1 (BAH domain and coiled-coil containing 1)
- BLOC1S1 (biogenesis of lysosomal organelles complex 1 subunit 1)
- BMP10 (bone morphogenetic protein 10)
- C1orf35 (chromosome 1 open reading frame 35)
- CCDC85B (coiled-coil domain containing 85B)
- CLDN15 (claudin 15)
- CLDN7 (claudin 7)
- CLN8 (CLN8 transmembrane ER and ERGIC protein)
- CNOT8 (CCR4-NOT transcription complex subunit 8)
- CPN2 (carboxypeptidase N subunit 2)
- DEXI (Dexi homolog)
- FAM149B1 (family with sequence similarity 149 member B1)
- FDFT1 (farnesyl-diphosphate farnesyltransferase 1)
- FUBP1 (far upstream element binding protein 1)
- HDC (histidine decarboxylase)
- HESX1 (HESX homeobox 1)
- HTR5A (5-hydroxytryptamine receptor 5A)
- IPO9 (importin 9)
- ITGA2B (integrin subunit alpha 2b)
- MAP2K7 (mitogen-activated protein kinase kinase 7)
- NCK1 (NCK adaptor protein 1)
- PDLIM4 (PDZ and LIM domain 4)
- PIGH (phosphatidylinositol glycan anchor biosynthesis class H)
- PLIN3 (perilipin 3)
- PRKAR1A (protein kinase cAMP-dependent type I regulatory subunit alpha)
- PTK2B (protein tyrosine kinase 2 beta)
- PTMA (prothymosin alpha)
- RAC2 (Rac family small GTPase 2)
- XBP1 (X-box binding protein 1)
- XPNPEP2 (X-prolyl aminopeptidase 2)

Down-regulated or lower (20):
ASF1A, SMYD3, RETREG2, ACO2, ANXA2P2, ABCD3, LHX1, OGT, DUSP7, CD3E, ADCK2, APLNR, HSPA13, DECR2, EEF1D, ABCC3, TAF7L, DEFB1, CDH6, PIK3R4

Gene list: CPC007 HT29 6H-mls-0390982-10.0
